Organism: Homo sapiens
Source: Enrichr library LINCS L1000 Chem Pert Consensus Sigs
Set type: genes differentially expressed after treatment with a drug or compound
Resource: https://maayanlab.cloud/sigcom-lincs/#/Download

Up-regulated or higher (244):
CAMLG, STAG3, PALMD, TBC1D31, KCTD12, PRUNE2, NFIB, LGALS3, ASB13, FCGR3B, ST3GAL6, SLC4A1, MUC5AC, CAMP, ERBB3, MAL, NUSAP1, AHSP, ZWINT, SPARC, SUV39H1, BLM, CHRDL1, OLFM4, TBC1D15,
SAXO6, ALDH1A3, TMEM123, MNS1, FHIT, SLC44A4, DYNC2LI1, KLRB1, LYST, NR2F2, CADPS2, GAP43, REG3A, WWOX, FGR, CLEC4A, FYB1, PF4, FABP7, IFI44, MT1F, SNRPD1, TRIM14, FPR1, SOBP,
MSRA, TRAF4, BMP7, NME5, CIAO3, CXCL8, LPP, ZBTB16, NEFH, RPS26, CACNA1A, CD3D, MGAM, NAP1L1, OAS1, MYLK, GMDS, STEAP1, PPOX, DNAJC9, RNF167, S100A12, KCND3, CNN3, CSAD,
SLC22A4, PLOD2, SNCA, FRAT2, ERAP2, RACGAP1, PLBD1, FCN1, TRIB2, ZIC1, SNAP25, NMI, IFIT1, LILRA2, PLAAT4, GRB7, MARCKS, NRN1, PBLD, SLC6A14, HPRT1, CEACAM5, ATXN7L3B, LTF, TSPAN8,
IGFBP5, DRC9, ZNF266, CD48, PTPRN2, RAD23B, CHN2, BATF3, AK4, MMP3, USP18, IFI6, CORO1A, GREB1, TOMM20, ARHGEF6, TNFSF10, IDH2, ARHGAP6, ANXA3, TSPYL5, NR2F1, FOXC1, PGAP3, TRIM9,
LMO4, LYZ, CD1B, LPAR6, CDH3, RAMP1, GYPC, ADD3, SPARCL1, TRAPPC3, SMARCA1, PRKACB, TLR4, TMT1A, CACNA1D, CRAT, NUCKS1, RETREG1, VCAN, ITGB3, HMGB2, RARRES1, OAT, FXYD3, SPA17,
MMP1, CARMIL1, TCEAL9, AKAP12, DHTKD1, APOBEC3A, SLC25A37, CMPK1, PRC1, CYP1B1, PCLAF, ALDH1A2, CXCL1, CXCL5, GNAQ, TSPAN1, PDZK1IP1, AQP9, CAST, IFRD2, AMACR, F3, NME4, ALDH6A1, HBB,
VWA5A, SLC1A1, FBXL12, TARBP1, MSMB, NUDT4, DLST, SORD, MAFB, KDM3A, RGS4, FMO1, LAMA4, SUCLG2, CFI, GDI2, IFI44L, MX1, MT1E, C1QTNF3, PPBP, CDCA4, BPHL, KCNJ16, BBOF1,
CDKN2C, TMC5, CD1E, SERPINA3, RRM2, REG1A, CNIH3, MNDA, DIRAS3, GTPBP8, ATP5MC2, SLC4A4, MRPS16, HERC5, GPM6B, LYRM4, SMARCA2, CPVL, CHL1, DMBT1, TUBB2A, CENPU, RNF128, TCN1, CRYL1,
RCBTB2, IGFBP2, FXR1, IL17RB, EIF4B, PROM1, ANPEP, DUT, ZNF32, LTB, PAN2, KRCC1, VNN2, MGP, PTPRZ1, TESC, PPM1H, S100B, TMEM231

Down-regulated or lower (247):
RCAN2, GRAMD2B, CLU, PPL, PLXNB1, SLC20A1, ID4, PAFAH1B1, IL1B, KRT8, CYB5R2, PERP, ZNF586, SST, RHOD, COL16A1, CYB5R1, RGS16, NNMT, SCGB2A1, DSE, EPHX1, KRT23, AEBP1, VEGFC,
IER5, AK1, VPS72, MFAP2, WASF1, CRIP2, CA12, POLG2, HMGCS2, LEPROTL1, ADCY9, TNNT1, MXRA7, CTSL, PFN2, WASHC5, TFAP2A, CDS2, VCAM1, AOPEP, UXS1, DTX4, CFH, PSMF1, TNS3,
AUTS2, SLC38A1, SPANXC, NRIP1, IGFBP6, AKR1C2, PON3, SLC39A8, CA3, MAGEA3, DLC1, STAP2, OPN3, MPRIP, COMP, TPBG, OLFML2A, MFGE8, MYOF, OLFML3, ABCG1, STK26, ACTC1, NXN, P3H2,
OBSL1, SCNN1A, CTSA, FUT1, TRIB1, CSRP1, PTGIS, BCAM, EREG, CFD, CRABP2, DNASE1L3, SERPINE2, C1QA, NDNF, PLXND1, GPX2, NIT1, BMP4, SLCO4A1, EPHA3, SLIT2, CNOT3, GAB2, NFKB1,
RAB8A, ECM1, RRBP1, AKR1C1, SLC16A6, PLCXD1, SMAD7, DAAM2, SLC2A6, JCHAIN, KRT16, DNAJB6, KRT17, DUSP11, TNIP1, KRT18, SLC7A5, CD200, HSPB8, PDGFD, TPST2, THBS2, PLD3, STIP1, NPC1,
CADM1, MET, NSG1, FRZB, SIK1, CHST15, RAPGEF5, TRIM16, SHB, HSD17B2, HMGN3, SFN, EHD2, LHFPL2, PHACTR2, SUPV3L1, FEZ1, BTBD3, ETS2, SOWAHC, SDC1, PIEZO2, EPS8L2, MEST, INHBA,
AREG, BSG, DNM1L, CELSR1, TENT4A, PUF60, FTH1, CXCL9, YWHAE, IL18, CALR, OGT, CHAC1, PDLIM1, GABRE, CLEC3B, HCFC1R1, TES, EZR, C4BPA, LY6E, CTSZ, SLAMF7, GJA1, SCGB1D2,
CTNND1, PPP1R13B, ELN, MBP, TPD52, LAMB3, GOLT1B, LAPTM4B, UGT2B17, TIMP3, F2RL1, ACTB, DLGAP4, LGALS3BP, COL14A1, AKR1B10, TMEM43, ZBED2, TCF4, TLE4, E2F5, ACTN4, L1CAM, CRP, TSC22D1,
SNAI2, DSP, MYH9, BGN, TGFB1, TIMP1, PLS3, FBLN1, CLIC3, PLPP2, PHLDA2, MEF2C, ALCAM, THBD, HPGD, CD44, FOXF1, CKM, SLC4A2, DLX5, PPP1R3C, COL4A6, LDOC1, GAS6, MMP2,
KRT14, SRD5A1, AMIGO2, NF1, CLIC5, MN1, WIF1, LAMA5, MAP7, HSPB7, JMJD6, TCTA, MALL, STC2, JUP, PAPSS2, CA2, EXT1, EPHA2, C1QB, SLPI, KCNK5

Gene set: Lorglumide
